Organism: Homo sapiens
Source: Enrichr library L1000 Kinase and GPCR Perturbations
Set type: genes differentially expressed after knockdown, knockout, mutation or overexpression of the named gene
Resource: https://clue.io/

Up-regulated or higher (300):
ABCD1, ABI2, ABRAXAS2, ACR, ACTR5, ACTR8, ADARB1, AFF3, AKAP4, ALG13, ALK, ALPI, ANKRD53, ARHGEF38, ASB4, ASIP, ASXL1, ATF6B, ATP2B3, ATP8A2, ATP8B3, BAK1, BBS10, BMP8B, BNC1,
BTBD7, BTN2A2, C22orf31, C22orf46P, CADM4, CAPN10, CARF, CATSPERB, CCDC144A, CCR7, CCT8L2, CDK13, CDK16, CDY1, CENPT, CEP170, CEP250, CEP83, CIB2, CIITA, CLCN5, CNOT4, COL4A4, COL8A1, COLQ,
CREBZF, CROCCP3, CSNK2B, CTDP1, CTLA4, CUL2, CXCR5, DEF6, DENND5A, DGCR6L, DIDO1, DKFZP434C153, DLGAP1, DNAJA3, DNAJC16, DNM2, DYM, EDRF1, EHD3, EHMT2, ELAC1, EN2, EP400, FAABTP, FAM149B1,
FAM168A, FAM174B, FAM20B, FASTKD3, FBXO22, FBXO4, FBXW10B, FER1L4, FEZ2, FGF8, FKBP1A, FLJ13224, FOXD3, FOXL1, FUBP1, FZR1, GALR1, GCK, GCNT4, GDF15, GML, GNLY, GPR27, GPT, GRK4,
GRM8, GUCA1B, HDAC11, HDAC3, HDAC6, HEXA-AS1, HGC6.3, HLA-DOA, HMGXB3, HOOK2, HTR5A, IFNA6, IL17A, IMPG2, INPP4B, INSL6, INTS13, INVS, JAK3, KANSL1L, KATNBL1, KCNA10, KIF25-AS1, KIF5C, KLF17P1,
KMT2D, KPNA5, KRT12, KRT16, KRT85, LBX1, LFNG, LINC00472, LOC100093698, LOC100130354, LOC100287483, LOC145678, LOC220077, LOC400084, LOC440792, LOC646934, LPCAT4, LYN, MAGEB4, MALT1, MBD4, MGAT3, MIR622, MLNR, MRPS14,
MRTFA, MSH4, MTMR9, MVD, MYEF2, MYF5, NBR2, NCOA3, NDUFAF5, NEU2, NGDN, NGLY1, NKAPD1, NOL3, NOX3, NPHP1, NR2E3, OAZ3, OCRL, ODF2, OR3A2, OR7E19P, OTUD7B, P2RX3, P2RX7,
PAK1, PAX3, PCDH11X, PCYT1B, PDC, PDE1C, PDHA2, PDX1, PIK3C3, PLAAT2, PLCL2, PLSCR2, PLXNA1, PMCHL1, PNMA2, PNPLA6, POLR1F, POM121L2, POU3F4, PPARA, PPP1R12A, PPP4R4, PRDM9, PSKH1, PSMD9,
PTBP3, PVT1, QTGAL, RAB11FIP1, RAB3GAP2, RAB40AL, RAB9BP1, RAD21L1, RAD23A, RALGAPA1, RALGAPB, RARA, RBM26, RC3H2, RELB, RHO, RIN3, RNASEH2B, RNF185, RNF32, RPL23AP53, RPLP0, RPS10, RPS23, RPS28,
RREB1, SAA3P, SCARB1, SCRN3, SELL, SFSWAP, SLC12A4, SLC17A4, SLC24A1, SMAD5-AS1, SMG7-AS1, SNAPC3, SNTG2, SPACA1, SPATA1, SPATA31C2, SPATA31F2P, SPATA6, SPICE1, SPIDR, SPRR1A, SRC, STAMBPL1, SYDE1, SYNE2,
TAF4, TAS2R14, TBC1D29P, TBL1Y, TCHH, TEF, TESK1, TMEM268, TMOD3, TNP2, TPT1, TRAPPC9, TRPM1, TRPS1, TSGA10, TSSK1B, TSSK2, TTC21B, TTLL5, TTTY2, UCP3, UNC5C, USP14, VENTXP1, VN1R1,
WDR33, WIZ, WSCD2, XCR1, YIPF2, ZC3H13, ZFP2, ZFP30, ZFP64, ZNF205-AS1, ZNF214, ZNF221, ZNF224, ZNF234, ZNF33B, ZNF442, ZNF446, ZNF467, ZNF518A, ZNF529, ZNF614, ZNRD2, ZP2, ZSCAN26, ZXDB

Down-regulated or lower (300):
PDCL, ERP44, CCKAR, GPR75, PRKAR1B, ZNF79, SPRY4, BNIP3, TRMT9B, FGF16, EFCC1, SRGAP3, SAP30BP, PGRMC1, PLEKHG3, SH2D3A, SPTBN5, SOD3, RBM34, EFNA5, CAMK2A, CHRNE, COL13A1, ZNF3, PNPO,
CFAP74, RAD51, EGFR, H3-4, ZNF639, DNAJA4, DLGAP2, MLX, CFAP410, ZNF280A, ZNF484, TTK, FGF23, PRPH2, MOSPD3, LOC79999, PLIN2, PHF2, LRP1B, ACKR2, SLC5A7, KLF15, RABEPK, NAGLU, LYZL6,
NSD3, ABL2, CDC42BPA, DMC1, KLHL1, GRIN2C, RPL37, HAND2, F11, DLC1, KIR2DS5, NIF3L1, RHOBTB2, CDH15, DISC1, GRK1, AGA, NR1D2, LGALS4, PACC1, VIM, MEAK7, NEIL3, TRIM46, GATA3,
TUBA1A, P2RY4, KIR3DL3, RUNDC3A, SARDH, CEACAM21, EML1, TRAF6, GRM7, CALU, ATAD5, LOC100131825, BRD7P3, TRAV8-3, HRH3, RPL7, MTF1, IFNA4, EXOSC7, TAS2R7, PSMC3IP, ZNF550, SSX3, NPTX2, OPN1SW,
CLDN11, RPL6, TADA2A, HYDIN, KCNB2, KCNJ9, RPL39L, ABCG5, CDC14B, NUDCD3, SLC6A2, SLC7A5, BRF1, RPS6KB1, CWF19L1, COPS7A, RPL5, LONRF3, PRAMEF10, EPHA1, GCGR, KCNJ4, IL36R, TRBV10-2, TLE6,
SMIM2, TAS2R13, CNTNAP2, TOR3A, PLPBP, FGF18, WDR59, CHST8, EGR1, NPAS3, DIO2, SHANK2, CLDN4, KCNAB3, RRN3P1, GPR39, DDR1-DT, EDEM1, LOC51145, CHAT, CENPO, GLRX, OPRL1, ABCC1, SKIL,
PKNOX1, PCDH1, MTMR10, ZFHX2, DCTD, ZBTB7A, JUN, HLA-DRB6, PRKAB2, FAM186A, GAD2, PML, LRAT, COPB2, KRT18, TNR, ADM, YIF1B, PLK4, IL23A, NETO2, IL11, CBX5, CCL16, PXN,
PIK3R4, EXO1, WDR76, KLK13, AGFG2, EXOSC2, RLN1, ERI2, DNAH2, CSN3, NUP93, E2F3, BCL9, CRYGA, RAD51B, TADA3, P2RX6, APBA1, PARD6B, RPS17, TP53BP2, CSGALNACT2, OVOL2, EXT2, TCP10L3,
CRHR2, BTNL2, OR6A2, ST7L, AMBRA1, MAGEC2, PCNX2, YIPF6, COL19A1, H4C4, MAT1A, TPSD1, RGCC, PLAC1, IFNA10, SSX5, IKZF2, CINP, ABCB9, ZFR2, CHRM2, BMP8A, IFNA21, THG1L, APOE,
RIPK4, LOC730227, APOC4, TMC7, PAPPA2, MIS12, PROZ, ADD2, GINS3, SLC18A3, MBL1P, ID2B, KLF12, KIF24, OR12D2, NYX, NRF1, AMOT, RRM2, WDR25, RAI1, CCZ1B, PPP1CA, RAN, TRPM6,
IL4R, ULK4, NTN1, PREX2, TBL2, MAST2, NUP188, CCRL2, MASP2, MYCT1, UBASH3A, POFUT2, PSG11, FLJ20712, POLR2D, DNAJB12, IL1RAPL2, ARR3, FKBP4, LIM2, ADCYAP1R1, GABRQ, TSPAN12, PDGFB, DRC4,
KLKB1, ARAP3, OR5I1, ITPK1, STX18, TBX6, EPOR, AP4S1, MAPK4, WNT6, CACNA1I, POLA1, IER3, SMAD6, CHRNB3, PIGQ, RGSL1, CLCN1, ABCD2, NDUFA9, TUBB2A, HJURP, KLF7, WDHD1, PRKAG2

Set: MAPK8 knockdown 96h HCC515
